Organism: Homo sapiens
Source: Harmonizome dataset Tahoe Therapeutics Tahoe 100M Perturbation Atlas
Set type: drug perturbation
Association: gene-drug perturbation associations by differential expression of gene following drug perturbation
Measurement: gene expression by RNA-seq

Increased expression (100):
ITGA2, EPS8, FAT1, EEF1A1, LMO7, FLNB, SHROOM3, ESYT2, HSPA8, DSPP, SLC7A11, EGFR, RPL3, KCNK1, TXNRD1, SLTM, ERO1A, AKAP13, RPS2, HNRNPA1, ANO6, CALB1, RPS18, PRRC2C, DSCAM,
SLCO1B3, ERBIN, KDM7A, KMT2C, ITGA6, MED13L, PPFIBP1, ARRDC3, CEMIP, TEAD1, UTRN, MYOF, HIVEP2, MACF1, PCBP2, THSD4, SLMAP, TCF7L2, GOLGA4, TBC1D8, MYO6, EIF4G2, PPP3CA, DSG2, NCKAP1,
FHIP1A, NPM1, MYH9, LRBA, PDZD8, CHD1, ZFAND3, PRSS3, AHCYL2, ZFC3H1, PARD3B, USP3, TBL1XR1, POTEF, PDE8A, ARIH1, TJP1, SPTBN1, SMAD3, MPRIP, RPL21, IQGAP1, MUC13, PPP2R2A, RREB1,
RNF145, LAMC2, ANTXR2, LARGE1, PHLPP1, EIF4A2, CLTC, KIF5B, DOCK5, OXSR1, LRCH1, CRIM1, P4HA1, PTPRG, CDC42BPA, IFNGR1, RAP1B, UACA, PITPNC1, UBE2H, PLSCR1, BRD2, SPATS2L, MAP3K5, USP34

Decreased expression (100):
TPT1, RPS6, HSPA5, RPS8, RPLP1, HSP90B1, GPRC5A, RPL37A, PTMA, IL1RAPL1, RPS3, CD55, RPS12, RPS25, LGR5, RPS19, RPL31, RPL35A, VCL, RPS29, F3, RPLP2, NPSR1, RPS24, RPS27A,
CEACAM5, GMDS, RPL34, RPL23, RPS13, RPL9, RPL37, RPS17, RPS16, AGR2, RPL26, RPL19, RPLP0, RPS27, PALLD, TMSB10, PDIA3, ANXA2, GAPDH, RPL7A, RACK1, RPS14, RPS20, HPGD, RPL38,
RPS23, SLCO1B3-SLCO1B7, IFI6, SPINK13, RPL8, ACTN4, EGR1, SLC12A2, FTL, ALCAM, MYH14, ACTG1, PIK3AP1, TPM4, RPL27A, IER3, HSP90AA1, EEF1B2, RABGEF1, PTPRB, ELF3, HLA-B, KRT18, PKM, RPS11,
CLDN4, SQSTM1, CD9, RPL36, RPL10A, RPL28, RPL30, KRT8, RPL5, CALM1, GNAS, PDLIM5, NOP53, LOC102724023, RPL11, RPS5, TBCA, HSPD1, RPL35, ATP1B1, MYO1E, RPL12, HNRNPA2B1, TPM1, AOPEP

Gene set: AZD-8055_LoVo
AZD-8055 perturbation in LoVo cell line (Tahoe Therapeutics)
